Gene set: crizotinib_HS-578T
Species: Homo sapiens
Database: Harmonizome dataset Tahoe Therapeutics Tahoe 100M Perturbation Atlas
Description: crizotinib perturbation in HS-578T cell line (Tahoe Therapeutics)
Set type: drug perturbation
Association: gene-drug perturbation associations by differential expression of gene following drug perturbation
Measurement: gene expression by RNA-seq

Increased expression (100):
- CXCL8 (C-X-C motif chemokine ligand 8)
- ATP13A3 (ATPase 13A3)
- SPARC (secreted protein acidic and cysteine rich)
- VIM (vimentin)
- CADM1 (cell adhesion molecule 1)
- HSP90AB1 (heat shock protein 90 alpha family class B member 1)
- PABPC1 (poly(A) binding protein cytoplasmic 1)
- TMSB4X (thymosin beta 4 X-linked)
- FTH1 (ferritin heavy chain 1)
- PTK2 (protein tyrosine kinase 2)
- B2M (beta-2-microglobulin)
- NAMPT (nicotinamide phosphoribosyltransferase)
- ZFAND3 (zinc finger AN1-type containing 3)
- FNDC3B (fibronectin type III domain containing 3B)
- MYH9 (myosin heavy chain 9)
- RASA2 (RAS p21 protein activator 2)
- ZNF292 (zinc finger protein 292)
- TFG (trafficking from ER to golgi regulator)
- KMT2E (lysine methyltransferase 2E (inactive))
- SPAG9 (sperm associated antigen 9)
- EEF2 (eukaryotic translation elongation factor 2)
- TNIP1 (TNFAIP3 interacting protein 1)
- RLF (RLF zinc finger)
- GOLGA4 (golgin A4)
- TRIO (trio Rho guanine nucleotide exchange factor)
- SMAD3 (SMAD family member 3)
- RNF145 (ring finger protein 145)
- ARRDC3 (arrestin domain containing 3)
- NPM1 (nucleophosmin 1)
- VEGFA (vascular endothelial growth factor A)
- AKT3 (AKT serine/threonine kinase 3)
- COL6A3 (collagen type VI alpha 3 chain)
- PPP2R2A (protein phosphatase 2 regulatory subunit Balpha)
- USP3 (ubiquitin specific peptidase 3)
- FMNL2 (formin like 2)
- RICTOR (RPTOR independent companion of MTOR complex 2)
- TPM4 (tropomyosin 4)
- CSDE1 (cold shock domain containing E1)
- TOP2A (DNA topoisomerase II alpha)
- ANKRD11 (ankyrin repeat domain 11)
- DSTN (destrin, actin depolymerizing factor)
- ZNF148 (zinc finger protein 148)
- YWHAQ (tyrosine 3-monooxygenase/tryptophan 5-monooxygenase activation protein theta)
- HIVEP2 (HIVEP zinc finger 2)
- ENO1 (enolase 1)
- POSTN (periostin)
- KMT2C (lysine methyltransferase 2C)
- KLF7 (KLF transcription factor 7)
- DYRK1A (dual specificity tyrosine phosphorylation regulated kinase 1A)
- TNFRSF10B (TNF receptor superfamily member 10b)
- ELL2 (elongation factor for RNA polymerase II 2)
- ITGB1 (integrin subunit beta 1)
- MARCHF6 (membrane associated ring-CH-type finger 6)
- FXR1 (FMR1 autosomal homolog 1)
- ADAM17 (ADAM metallopeptidase domain 17)
- LDHA (lactate dehydrogenase A)
- SQLE (squalene epoxidase)
- RPS6 (ribosomal protein S6)
- SLC20A1 (solute carrier family 20 member 1)
- MATR3 (matrin 3)
- SOD2 (superoxide dismutase 2)
- UGCG (UDP-glucose ceramide glucosyltransferase)
- MAP4K4 (mitogen-activated protein kinase kinase kinase kinase 4)
- FOXJ3 (forkhead box J3)
- DPYSL3 (dihydropyrimidinase like 3)
- QKI (QKI, KH domain containing RNA binding)
- HYCC1 (hyccin PI4KA lipid kinase complex subunit 1)
- ANTXR2 (ANTXR cell adhesion molecule 2)
- RB1CC1 (RB1 inducible coiled-coil 1)
- COL1A2 (collagen type I alpha 2 chain)
- MRTFA (myocardin related transcription factor A)
- SBF2 (SET binding factor 2)
- ADAM9 (ADAM metallopeptidase domain 9)
- SKIC3 (SKI3 subunit of superkiller complex)
- MBOAT2 (membrane bound glycerophospholipid O-acyltransferase 2)
- ICAM1 (intercellular adhesion molecule 1)
- UBA6 (ubiquitin like modifier activating enzyme 6)
- GPBP1 (GC-rich promoter binding protein 1)
- RERE (arginine-glutamic acid dipeptide repeats)
- YBX1 (Y-box binding protein 1)
- FCHSD2 (FCH and double SH3 domains 2)
- COPA (coat protein complex I subunit alpha)
- TAX1BP1 (Tax1 binding protein 1)
- PACSIN2 (protein kinase C and casein kinase substrate in neurons 2)
- P4HA1 (prolyl 4-hydroxylase subunit alpha 1)
- SNX9 (sorting nexin 9)
- TRAM1 (translocation associated membrane protein 1)
- ERRFI1 (ERBB receptor feedback inhibitor 1)
- ANXA5 (annexin A5)
- RBPJ (recombination signal binding protein for immunoglobulin kappa J region)
- NR3C1 (nuclear receptor subfamily 3 group C member 1)
- CAMTA1 (calmodulin binding transcription activator 1)
- APP (amyloid beta precursor protein)
- PDE8A (phosphodiesterase 8A)
- RIPK2 (receptor interacting serine/threonine kinase 2)
- TOP2B (DNA topoisomerase II beta)
- ERO1A (endoplasmic reticulum oxidoreductase 1 alpha)
- ATP2C1 (ATPase secretory pathway Ca2+ transporting 1)
- RPS2 (ribosomal protein S2)
- RPL3 (ribosomal protein L3)

Decreased expression (100):
HSPA5, NDRG1, MT2A, GAPDH, FN1, COL5A1, PLOD2, CDH13, TGFBI, FBN1, EXT1, GBE1, TMSB10, ADAMTS6, AHNAK, TIMP3, PSD3, COL1A1, GLIS3, ZBTB20, ABI3BP, EGR1, SQSTM1, VCL, PRELID2,
HDAC9, NABP1, ITPR1, MAGI2, ASPH, SEMA5A, RBMS3, EPHB1, ATXN1, CNTN5, RIGI, COL6A1, IARS1, PDE3A, PDLIM5, TIMP1, ZSWIM6, IER3, NAV1, ABL2, EXOC4, EGFR, RUNX1, INTS6, ACTG1,
TRPS1, FTL, NKAIN3, DGKI, LOC112694756, LOXL2, MT1X, COL7A1, DCBLD2, AGAP1, COL6A2, FOXP1, IMMP2L, CAVIN1, SPDYA, KDM4B, KCTD16, TBC1D22A, IFI16, SMYD3, HLA-B, RRBP1, SLC24A3, FBXL7, UGDH,
VDAC1, SETBP1, RPL36, RPL35A, TPT1, RPLP1, LOX, GPC6, F3, RPL28, PFKFB4, SEC22A, RPS19, ABCA1, MYO1E, NCKAP5, PLCB1, PRSS23, H1-0, IFITM3, GANAB, GLIPR1, SUPT3H, FKBP10, SORBS2
